BRD-A24054354_-666_PC3_6.0_h_10.0_um
Homo sapiens, Harmonizome dataset LINCS L1000 CMAP Signatures of Differentially Expressed Genes for Small Molecules

Set type: small molecule perturbation
Association: gene-small molecule associations by differential expression of gene following small molecule perturbation
Measurement: gene expression by L1000 assay

Increased expression (21):
HK1, CAP2, HSPA6, TMEM158, TNFSF10, ZNF91, LDOC1, TKT, TPD52L1, ENO2, PDLIM5, BNIP3, GUSBP3, SLC35A3, 1060P11.3, HMOX1, DMD, MXI1, DNAJA3, CA2, NDRG1

Decreased expression (27):
ACACB, CCL19, CCL20, CCL21, CD24, CRISPLD2, CTSC, CXCL13, CXCL2, EFEMP1, G0S2, GPM6B, IGHD, IGKV4-1, IGLJ3, IGLV3-19, IL1B, LAMB1, LPL, MARCKS, OLFM4, PDCD4, PEG10, POU2AF1, PTCH1,
SPINK1, TMEM97
